Organism: Homo sapiens
Source: Enrichr library Gene Perturbations from GEO
Set type: genes differentially expressed after knockdown, knockout, mutation or overexpression of the named gene
Resource: http://www.ncbi.nlm.nih.gov/geo/

Up-regulated or higher (332):
NID1 OLFM4 LMBRD1 NECTIN3-AS1 HJV JPX PCDHB2 TOLLIP-DT YEATS4 KBTBD8 MALAT1 LOC100507625 CHAC2 HSPA13 C1ORF134 STXBP3 LOC652993 C1RL HOXB8 EPDR1 RSPH10B2 GAGE8 CAB39L CCZ1B MAMDC2
HOXD12 NKX6-1 LOC100509558 LOC101927460 BBS12 PLEKHS1 SLC6A14 LYSMD2 MAP3K5 GOLGA8G GAN LOC100506761 TAC4 LOC100129406 LOC100288675 AFAP1L2 CCR7 CCDC121 FRG1BP LOC153546 ZNF23 PLEKHH1 ZNF749 PCDHB10 ADGRD2
PAXIP1-DT EPSTI1 ITLN1 ZNF680 LOC284600 POGLUT2 CNN3 N4BP2L2 GJA1 ACP3 IGLC1 KAAG1 CECR7 LOC145474 C16orf54 ABHD2 LOC283588 TPRG1 XRCC2 EGFEM1P LOC100506718 LOC149401 DNM1P35 ASNS F5
GNGT1 CBX3P2 RBP2 BBOX1 TFPI LOC728819 CYP4Z2P GAS2 PIERCE2 LRFN3 SNX29P2 KCNA4 PLBD1 ZNF485 DHX29 GADD45A COX20 DCP1B SACK1C-AS1 LOC100133660 GRIPAP1 SECISBP2L SFMBT2 GALM RESF1
ZNF613 ANXA2R LOC648556 SEMA3A TTC39B PAPSS2 ATAD3C CEP162 JSRP1 NRAD1 HAMP H2BC8 ARHGEF3 ACTR3B BAALC MIS18BP1 LOC100134822 CAPNS2 FAM170B LOC100506318 LOC100510377 HEPACAM2 PLGLB1 LOC729088 MAP1LC3C
WNT5A COL9A3 IL7 PCDHB5 NSMCE4A DEPDC7 ZSCAN29 DMBT1 IFI44L ASIC3 LOC100128868 GOLGA6L5P MEIS3P1 H19 TRIM59 CCDC144BP PMS2P6 RBM14-RBM4 ZNF415 MIR570HG LOC728613 PLEKHG7 ANKRD20A5P LURAP1L THAP1
LOC100131607 PROCR SHPRH TCIM MIR4296 AOC1 SMIM3 ARRDC4 DVL1 AMIGO2 LOC439911 LOC100505729 CDH20 LOC100287628 ABCG4 USP6NL FKBP1B FSCB NETO2 SLC24A5 C5AR1 RGPD2 PELI2 WDR20 CLDN5
ANKRD20A9P AKR1C2 RPRML QPRT C6orf141 MGC12488 FAR2 EIF3C HYLS1 FAM230C PTPRK PMS2P9 PLAT VMP1 GTSE1-DT GBP4 LOC100288092 ZNF280C CEP20 RASSF6 TMEM268 ANKRD36 TMT1A NAP1L2 ZNF138
EXOC8 NBAT1 ZNF83 DHX40 RERG GPAT3 SOX14 IRAK1BP1 LOC100310756 LOC100506828 SLC27A2 ANKS1A LOC100506966 SLC25A25-AS1 FLJ36848 DSPP PRAC1 SLC14A1 LOC100507153 DNAAF2 ODR4 PDSS2 CKAP2 CD40 LOC100506266
GMFG SLC25A21-AS1 LOC100128288 MED18 STAM-DT MAP9 DGKI MTCP1 EPHX4 ABCA12 PCK1 FUZ ZNF808 LOC100508797 LOC285147 LOC100129129 FLRT2 EMB DEFB107B NDN AKR1C3 HHCM EXOC3-AS1 SYBU ZNF234
LOC100506661 PLA2G4A BEX5 LOC653602 LINC00906 CDH5 LINC01003 TMEM272 ACSM3 RERGL ACOXL MAP4K3 KLHL24 GSAP SGPP1 ANKRD44-IT1 LOC100289610 HSCB FGF14-AS2 ZNF750 LOC439938 PLA2G10 ELMO3 HSPB9 ZNF25
CP ARMC5 CDR1 SDHAF3 LOC100287081 MACC1 ACTR3C LRP4 RASGRP1 CCDC106 PTPRR LOC100289061 MT-CO3 LOC100506090 NT5E CBFA2T3 USP32P2 FRK EMBP1 CLEC1B FAM221A RBM41 ADRA2C ELANE FFAR4
PSG2 LBR SYNC ZNF165 AZIN1 ALDOAP2 NDUFA5 CHUK SH3BGRL LOC728705 LOC100510649 PTENP1 ZNF366 LOC100507486 ERICH5 AASS CD68 C17orf75 FRMD4A MIR186 CYP3A5 ROM1 PLEKHG1 LOC100507375 ZNF431
MTPN CEACAM6 LOC100510542 ZBED10P DAPL1 PRPF38B PTPN13

Down-regulated or lower (268):
ACTB, ADGRB2, AFM, AGBL2, AKT1S1, ALPP, ANHX, ANKRD6, ANXA10, ANXA3, AQP5, ARL5C, ASCL5, ASIC5, BAMBI, BASP1, BDH2, BEGAIN, BEX2, BEX4, BFSP2, BMP10, BMP2, BPIFB4, C1orf220,
C1orf87, C6, CALD1, CAVIN1, CCL14, CCL3, CCNP, CD109, CD14, CD72, CDC6, CDS1, CERCAM, CFD, CHIT1, CHST2, CHST4, CIDEA, CLIC3, CLSTN2-AS1, COL5A1, COLGALT1, CRB1, CRLF1, CSMD2-AS1,
CT45A1, CYP1B1-AS1, CYP2F1, CYP2S1, CYS1, DAB2, DKK1, DOC2B, DPEP2, DPH6-DT, DPP10-AS1, DPY19L2, DRD4, DSCAML1, DYRK4, EGFLAM-AS4, EHD2, ELFN1, EN1, ENTREP1, EYA2, F13A1, FABP5, FAM225A, FAM229B,
FAM27D1, FGFR3, FLJ35700, FLNA, FRAS1, FRMD3, FRMPD2B, GABBR2, GABRP, GABRR1, GALNT8, GAS1, GC, GKN1, GPR34, GPRC5D, GSC, GSTT2, GUSBP5, HCLS1, HDX, HERC5, HMGA1, HMX2, HTR2C,
ICAM5, ID1, ID2, ID3, ID4, IFI30, IFNA16, IGF2, IGFBP6, IGSF21, IPO13, ISX, KCNIP1, KIAA1210, KIR2DL5A, KREMEN2, KRT17, KRT33B, KRT5, KRT75, KRT82, KRTAP10-12, KRTAP4-1, LBH, LECT2,
LGALS1, LGR5, LHFPL6, LINC00310, LINC00470, LINC00842, LINC01141, LINC01289, LINC01347, LINC01432, LINC02877, LIPG, LKAAEAR1, LOC100127940, LOC100128727, LOC100128909, LOC100130357, LOC100287037, LOC100287834, LOC100289436, LOC100506798, LOC100507165, LOC100507224, LOC100510640, LOC101927657,
LOC101927769, LOC101927948, LOC101928446, LOC101928940, LOC255654, LOC283674, LOC283745, LOC286083, LOC340340, LOC400654, LOC400965, LOC643549, LOC729173, LRG1, LRRC32, LRRC63, LRRN1, LY6D, MARVELD1, MAST1, MBIP, MCM3, MDK, MT1F, MT1H,
MT1HL1, MT1X, MT2A, MUC19, MYL9, MYO1F, NAP1L5, NCF1, NDNF, NECTIN3, NIBAN1, NME4, NMNAT2, NPW, NRAS, OLR1, OR6A2, OXGR1, OXT, P2RY4, PADI3, PALM2AKAP2, PCDHA9, PDGFD, PGBDF,
PGLYRP3, PID1, PIK3C2G, PITRM1-AS1, PKP1, PLAGL1, PLAU, PLD3, PLEKHH3, PLSCR4, PNPLA7, POGLUT3, POTEKP, PRLH, PRSS23, PSG5, PWWP3B, PYCARD, R3HDML, RBM34, RCAN2, RGMB-AS1, RHOXF1, RIIAD1, ROBO1,
RUNDC3B, RYR1, S1PR3, SAXO1, SEC63, SERPINB2, SERPINH1, SHANK1, SHE, SLC16A9, SMKR1, SPINK4, SPINK6, SPINK7, SPMIP5, STING1, SULF2, SUSD5, SYPL2, TCF7L1, TM7SF2, TMEM255A, TMEM45A, TMSB15B, TNNI3,
TP53, TRIM22, TRPC1, TRPC5OS, TSPAN8, TTTY11, UBE2E2, UCP2, VENTX, VN1R2, WDR97, WIPF1, ZBED2, ZDHHC8BP, ZGLP1, ZNF610, ZNF861P, ZNF883

Set: FGFR3 KD human GSE41035 sample 105
Study: GSE41035
